# Ouabain (Octahydrate)_NCI-H596

Organism: Homo sapiens
Source: Harmonizome dataset Tahoe Therapeutics Tahoe 100M Perturbation Atlas
Set type: drug perturbation
Association: gene-drug perturbation associations by differential expression of gene following drug perturbation
Measurement: gene expression by RNA-seq

Ouabain (Octahydrate) perturbation in NCI-H596 cell line (Tahoe Therapeutics)

Increased expression (100):
- CXCL8 (C-X-C motif chemokine ligand 8)
- PNISR (PNN interacting serine and arginine rich protein)
- HSPA5 (heat shock protein family A (Hsp70) member 5)
- PUM2 (pumilio RNA binding family member 2)
- CUL3 (cullin 3)
- PPP6R3 (protein phosphatase 6 regulatory subunit 3)
- NCKAP1 (NCK associated protein 1)
- RAB7A (RAB7A, member RAS oncogene family)
- HNRNPU (heterogeneous nuclear ribonucleoprotein U)
- PUM1 (pumilio RNA binding family member 1)
- SFPQ (splicing factor proline and glutamine rich)
- FNIP1 (folliculin interacting protein 1)
- DHX9 (DExH-box helicase 9)
- BCLAF1 (BCL2 associated transcription factor 1)
- SCAF4 (SR-related CTD associated factor 4)
- RB1CC1 (RB1 inducible coiled-coil 1)
- PIP5K1A (phosphatidylinositol-4-phosphate 5-kinase type 1 alpha)
- INTS6 (integrator complex subunit 6)
- EGR1 (early growth response 1)
- PSMD14 (proteasome 26S subunit, non-ATPase 14)
- ABL2 (ABL proto-oncogene 2, non-receptor tyrosine kinase)
- TAF7 (TATA-box binding protein associated factor 7)
- PPP2R2A (protein phosphatase 2 regulatory subunit Balpha)
- RBM33 (RNA binding motif protein 33)
- MKLN1 (muskelin 1)
- ASH1L (ASH1 like histone lysine methyltransferase)
- UBE2D3 (ubiquitin conjugating enzyme E2 D3)
- HNRNPC (heterogeneous nuclear ribonucleoprotein C)
- YME1L1 (YME1 like 1 ATPase)
- LDHA (lactate dehydrogenase A)
- IFRD1 (interferon related developmental regulator 1)
- MATR3 (matrin 3)
- TLK1 (tousled like kinase 1)
- HIVEP1 (HIVEP zinc finger 1)
- ZNF207 (zinc finger protein 207)
- PTGES2 (prostaglandin E synthase 2)
- STAT1 (signal transducer and activator of transcription 1)
- MEMO1 (mediator of cell motility 1)
- ADAM17 (ADAM metallopeptidase domain 17)
- OSBPL9 (oxysterol binding protein like 9)
- RBM39 (RNA binding motif protein 39)
- BIRC3 (baculoviral IAP repeat containing 3)
- MCL1 (MCL1 apoptosis regulator, BCL2 family member)
- MED13 (mediator complex subunit 13)
- EIF4G2 (eukaryotic translation initiation factor 4 gamma 2)
- NCOR1 (nuclear receptor corepressor 1)
- RLF (RLF zinc finger)
- OSBPL8 (oxysterol binding protein like 8)
- TRIM33 (tripartite motif containing 33)
- TRIP12 (thyroid hormone receptor interactor 12)
- RPS6KA3 (ribosomal protein S6 kinase A3)
- PRRC2C (proline rich coiled-coil 2C)
- FXR1 (FMR1 autosomal homolog 1)
- ANKRD12 (ankyrin repeat domain 12)
- RAB1A (RAB1A, member RAS oncogene family)
- AKAP13 (A-kinase anchoring protein 13)
- ANKHD1 (ankyrin repeat and KH domain containing 1)
- ZNF292 (zinc finger protein 292)
- GLS2 (glutaminase 2)
- NCOA3 (nuclear receptor coactivator 3)
- PABPC1 (poly(A) binding protein cytoplasmic 1)
- HIF1A (hypoxia inducible factor 1 subunit alpha)
- DHX36 (DEAH-box helicase 36)
- TXNIP (thioredoxin interacting protein)
- TNKS (tankyrase)
- RPS12 (ribosomal protein S12)
- P4HA1 (prolyl 4-hydroxylase subunit alpha 1)
- PKN2 (protein kinase N2)
- WDR43 (WD repeat domain 43)
- MARK3 (microtubule affinity regulating kinase 3)
- JMJD1C (jumonji domain containing 1C)
- EZR (ezrin)
- SLTM (SAFB like transcription modulator)
- DSCAM (DS cell adhesion molecule)
- KMT2C (lysine methyltransferase 2C)
- RPS6 (ribosomal protein S6)
- PCBP2 (poly(rC) binding protein 2)
- KDM6A (lysine demethylase 6A)
- NFAT5 (nuclear factor of activated T cells 5)
- MBNL1 (muscleblind like splicing regulator 1)
- JUN (Jun proto-oncogene, AP-1 transcription factor subunit)
- TFRC (transferrin receptor)
- PARD3 (par-3 family cell polarity regulator)
- CCNL1 (cyclin L1)
- EIF1 (eukaryotic translation initiation factor 1)
- ITGB1 (integrin subunit beta 1)
- PTMA (prothymosin alpha)
- HSPD1 (heat shock protein family D (Hsp60) member 1)
- KANSL1 (KAT8 regulatory NSL complex subunit 1)
- HNRNPH1 (heterogeneous nuclear ribonucleoprotein H1)
- MED13L (mediator complex subunit 13L)
- NF1 (neurofibromin 1)
- RBM25 (RNA binding motif protein 25)
- OGA (O-GlcNAcase)
- PGK1 (phosphoglycerate kinase 1)
- HSP90AA1 (heat shock protein 90 alpha family class A member 1)
- ZFAND3 (zinc finger AN1-type containing 3)
- PICALM (phosphatidylinositol binding clathrin assembly protein)
- KDM3A (lysine demethylase 3A)
- USP34 (ubiquitin specific peptidase 34)

Decreased expression (95):
GAPDH, ERO1A, VIM, NDRG1, FN1, EGFR, FTL, MT2A, PKM, RICTOR, HSP90AB1, ANXA2, ZC3HAV1, DLG1, LRP1B, ASPH, RPL11, AGAP1, RPL37, RPS16, IFIT2, LOC102724023, SMYD3, SYT1, MAML3,
RPL12, FNDC3B, MMAB, RACK1, ATP13A3, ARHGEF12, CALR, RERE, MORF4L2, TAX1BP1, ELL2, UBE2E2, CAMTA1, GPC6, CD55, RPLP0, STC1, TMSB10, GPRC5A, GCLC, DCBLD2, PPP3CA, B4GALT5, RUNX1, PDE4D,
HDLBP, ADM, ITCH, SLC2A3, ARID4B, TSC22D2, GOLGA4, FAM13A, B2M, GBE1, EXT1, TXNRD1, HLA-B, KIF5B, ERRFI1, YWHAZ, SMURF2, NAP1L1, RPL35A, FUT8, WAC, TRIO, FTH1, CANX, KMT2E,
KDM2A, RPLP2, PTK2, SPAG9, RPL26, ZCCHC7, NIPBL, SLC38A1, NAMPT, EEF2, ITGA6, LUC7L3, GNAS, GPHN, SETD5, RTN4, B3GALNT2, HERC4, KTN1, NPM1
